Set: CPC017 HEPG2 6H-lylamine hydrochloride-10.0
Species: Homo sapiens
Database: Enrichr library LINCS L1000 Chem Pert
Set type: genes differentially expressed after treatment with a drug or compound
Resource: https://clue.io/

Up-regulated or higher (107):
FOXI1 FZD1 SMNDC1 BEST2 DTL GALNS DMWD CXCL10 ADAMTS7 GOLGA2 BCKDK H2BC8 TFPI TM4SF1 HOMER2 NUFIP1 MARS1 TPI1 FSCN1 ALDH18A1 CALU HS3ST1 ARIH1 CCR6 BCL2
AQP1 LAP3 LSM14A BRCA2 ACSL1 GABRB2 CBLL1 CCHCR1 DBP SORBS3 C2CD5 EPOR CXCL11 CCL25 IFNA2 MNAT1 FOXJ3 FLAD1 ITGB5 NPHP4 CLPX PKP3 CDC20 BMP10 CMC2
DAP CPN2 HIGD1B C5 KIF5B SYK INTS3 AMDHD2 BRD3OS MVB12B EEF1D PRKAR1A TRAPPC3 HIGD2A CYP4A11 REG1CP NVL ERG ADH5 DHRS12 BCL10 LAMB1 ZNF91 ABCA6 DCLK1
ERVMER34-1 ABCA5 APOE C1orf35 JPT2 TCF20 IMPDH1 APOC4 CDH3 PSMB1 SMC1A PTK2B DCAF10 ASRGL1 C6orf62 GUF1 C1orf54 AGPAT1 EZH1 CDC5L CYP51A1 NOTCH1 FBXL12 UBQLN2 EIF1AX
NUP62 CAPN10 ZNF862 SLC14A2 ITGB4 PVR GULP1

Down-regulated or lower (54):
- ACAA1 (acetyl-CoA acyltransferase 1)
- ADRA1A (adrenoceptor alpha 1A)
- ALDH9A1 (aldehyde dehydrogenase 9 family member A1)
- ALDOA (aldolase, fructose-bisphosphate A)
- ALMS1 (ALMS1 centrosome and basal body associated protein)
- AMH (anti-Mullerian hormone)
- APIP (APAF1 interacting protein)
- ATG3 (autophagy related 3)
- AURKA (aurora kinase A)
- BCLAF1 (BCL2 associated transcription factor 1)
- BRD3 (bromodomain containing 3)
- C2CD2L (C2CD2 like)
- CACNA1I (calcium voltage-gated channel subunit alpha1 I)
- CARMIL1 (capping protein regulator and myosin 1 linker 1)
- CASK (calcium/calmodulin dependent serine protein kinase)
- CCDC7 (coiled-coil domain containing 7)
- CDC14B (cell division cycle 14B)
- CEND1 (cell cycle exit and neuronal differentiation 1)
- CGRRF1 (cell growth regulator with ring finger domain 1)
- CHL1 (cell adhesion molecule L1 like)
- CLEC1B (C-type lectin domain family 1 member B)
- CLEC2B (C-type lectin domain family 2 member B)
- CLUL1 (clusterin like 1)
- COPB2 (coat protein complex I subunit beta 2)
- CTBS (chitobiase)
- CTNNA2 (catenin alpha 2)
- CYP1A1 (cytochrome P450 family 1 subfamily A member 1)
- DAXX (death domain associated protein)
- DCAF6 (DDB1 and CUL4 associated factor 6)
- DFFB (DNA fragmentation factor subunit beta)
- DOCK6 (dedicator of cytokinesis 6)
- DPP4 (dipeptidyl peptidase 4)
- DRD1 (dopamine receptor D1)
- EPS8L2 (EPS8 signaling adaptor L2)
- ERAL1 (Era like 12S mitochondrial rRNA chaperone 1)
- IDH3A (isocitrate dehydrogenase (NAD(+)) 3 catalytic subunit alpha)
- IFRD2 (interferon related developmental regulator 2)
- IL16 (interleukin 16)
- IMPG1 (interphotoreceptor matrix proteoglycan 1)
- IQGAP1 (IQ motif containing GTPase activating protein 1)
- ITGA8 (integrin subunit alpha 8)
- ITSN1 (intersectin 1)
- KAZALD1 (Kazal type serine peptidase inhibitor domain 1)
- KRTAP9-9 (keratin associated protein 9-9)
- LINC01565 (long independently transcribed non-coding RNA 1565)
- MTCL1 (microtubule crosslinking factor 1)
- PMAIP1 (phorbol-12-myristate-13-acetate-induced protein 1)
- RAB27A (RAB27A, member RAS oncogene family)
- RENBP (renin binding protein)
- SPDL1 (spindle apparatus coiled-coil protein 1)
- TBP (TATA-box binding protein)
- TDRD3 (tudor domain containing 3)
- TLE1 (TLE family member 1, transcriptional corepressor)
- UBE3C (ubiquitin protein ligase E3C)
